# Genes Up-Regulated In Macrophages Vs Monocytes PMID28671693

Organism: Homo sapiens
Source: Enrichr library HDSigDB Human 2021
Set type: gene signatures collected for Huntington's disease research
Resource: https://www.hdinhd.org/

Genes (291):
ANGPTL6, TREM2, NUDT12, LXN, PTGR1, HAGHL, GALNT12, ZNF117, AMACR, SDHAF4, CHCHD6, CHI3L1, LRP5, FAM13A, KLHDC8B, RPS6KA2, FAM50B, PRSS36, FCMR, COL8A2, SLC47A1, ACTL6A, BBS5, SLAMF8, PPFIBP1,
LACTB2, MREG, RASAL2, MANEA, ZWINT, PSD3, PTGFRN, TBC1D16, PRXL2A, ARL2, NDUFA8, DENND2B, MTUS1, COL23A1, PLEKHA7, TMIGD3, SLCO2B1, HTRA1, TMEM176B, AARS1, LMAN2L, MRC1, TCAF1, ACOT1, NRP1,
SLC25A20, LRP4, ALDH1B1, SLC5A3, HSD17B4, DYRK4, ALS2CL, MS4A4A, AP1S1, CD84, MSMO1, ZNF490, TIE1, JPT2, WWTR1, ACP5, ZKSCAN3, CYP27B1, ECM1, LIMA1, RAB42, MRM1, PLA2G7, EPB41L1, ANKRD29,
PDE4DIP, PLXNA1, FMO4, HSD3B7, NR1H3, TDRKH, GINS1, CYB5A, CCDC34, C9, TTC23, FUCA1, EMILIN1, SLC38A6, CBR1, NINL, SCD, PCK2, TMEM132A, MRPL17, GOLGA7B, GATM, PDK4, CD59, FRMD4A,
ACOT13, AKIP1, MMP9, APOC2, ZNF284, AGFG2, SLC1A3, RNASE1, NCEH1, VAT1, MRPL35, EFR3B, DNAAF10, FADS2, PDP2, ZNF112, FABP5, SLC47A2, ZNF595, SMCO4, CD276, DOCK3, COL6A1, SLC37A4, APOE,
P3H4, DARS2, ZNF708, ZNF726, LDAH, ZNF221, PTPRO, MS4A4E, SH3PXD2B, PXDC1, SLC7A8, PDCD1LG2, CELSR1, GPNMB, DISP1, RAB23, B4GAT1, CNIH3, MITF, SPP1, RASGRF1, B3GNT8, VSIG4, PC, ZFHX2,
FBP1, VEGFB, PALLD, SEPTIN10, FPR2, FAM131B, CRYZ, ITGAE, CD274, GALM, CAD, RNASEL, PNPLA3, PAQR8, PDPN, CTSB, NDUFAF1, SERPINH1, SOWAHD, IGF1, SIRAL1, KCP, BOLA3, CETN3, MLXIPL,
SPRED1, ZNF205, CDPF1, ACSM5, ZNF471, MSH2, C1QB, TMEM53, GOT1, CYGB, DNPH1, TRIM32, MIPEP, OLFML2B, RAP1GAP, HEMK2, IDH1, SLC29A3, PHLDA3, LIPA, SELENOP, PSMB5, ZNF732, ERG28, FPR3,
CTSK, TXNRD3, TCEAL9, EME1, CMKLR1, NRP2, BHLHE41, FABP3, ACE, VWA5A, COLEC12, CYP19A1, ITGA3, KCNJ5, ATG4C, C3, RAB13, NMNAT1, HCN3, APOC1, ACP2, TUSC1, CTSD, ZBTB12, ARMC9,
ALDH1L2, C1QC, UNC13B, SNX24, OSGEPL1, P4HA2, PLTP, MMP14, GIMAP8, ZKSCAN4, ALDH7A1, GIMAP7, ITGB5, STMN1, A2M, MAOA, RPP25, DHCR24, STXBP1, TIPE2, CCL22, CRYBB1, M1AP, ZSCAN20, DIPK1A,
LPL, CCDC167, TMEM117, RGL1, AHRR, PRDX1, NT5DC2, TRIM47, WFS1, PZP, AIFM2, MAP7, CCND1, GM2A, BPNT1, ST14, OTOA, STARD13, HACD3, BBS12, CYTL1, ZNF880, CADM1, ACOT2, SLC46A1,
PEX11A, MMP2, FABP5P3, HMGCL, TSPAN15, ZNF728, CPM, ZNF90, ZNF716, NUDT6, SARDH, C1QA, RAD51AP1, SLC2A5, ZNF718, TIFAB

Study: PMID:28671693
